Organism: Homo sapiens
Source: Harmonizome dataset CMAP Signatures of Differentially Expressed Genes for Small Molecules
Set type: small molecule perturbation
Association: gene-small molecule associations by differential expression of gene following small molecule perturbation
Measurement: gene expression by microarray

Increased expression (98):
- ADCK2 (aarF domain containing kinase 2)
- ADGRA2 (adhesion G protein-coupled receptor A2)
- ADH7 (alcohol dehydrogenase 7 (class IV), mu or sigma polypeptide)
- APBB2 (amyloid beta precursor protein binding family B member 2)
- ARAP1 (ArfGAP with RhoGAP domain, ankyrin repeat and PH domain 1)
- ATN1 (atrophin 1)
- ATOSB (atos homolog B)
- AVPR1B (arginine vasopressin receptor 1B)
- BTBD8 (BTB domain containing 8)
- C11orf16 (chromosome 11 open reading frame 16)
- C5AR2 (complement C5a receptor 2)
- CACNG1 (calcium voltage-gated channel auxiliary subunit gamma 1)
- CARD10 (caspase recruitment domain family member 10)
- CARD14 (caspase recruitment domain family member 14)
- CBFA2T2 (CBFA2/RUNX1 partner transcriptional co-repressor 2)
- CBLIF (cobalamin binding intrinsic factor)
- CCL27 (C-C motif chemokine ligand 27)
- CDK14 (cyclin dependent kinase 14)
- CELSR1 (cadherin EGF LAG seven-pass G-type receptor 1)
- CLEC2B (C-type lectin domain family 2 member B)
- COL4A6 (collagen type IV alpha 6 chain)
- COL5A2 (collagen type V alpha 2 chain)
- CRY2 (cryptochrome circadian regulator 2)
- CYLD (CYLD lysine 63 deubiquitinase)
- CYP24A1 (cytochrome P450 family 24 subfamily A member 1)
- CYP26B1 (cytochrome P450 family 26 subfamily B member 1)
- DCBLD2 (discoidin, CUB and LCCL domain containing 2)
- DCN (decorin)
- ELL2 (elongation factor for RNA polymerase II 2)
- EMP3 (epithelial membrane protein 3 (MAM blood group))
- EPHB1 (EPH receptor B1)
- ESR1 (estrogen receptor 1)
- ETV7 (ETS variant transcription factor 7)
- FLT3LG (fms related receptor tyrosine kinase 3 ligand)
- FOXI1 (forkhead box I1)
- GABRB2 (gamma-aminobutyric acid type A receptor subunit beta2)
- GFER (growth factor, augmenter of liver regeneration)
- GNA15 (G protein subunit alpha 15)
- HAL (histidine ammonia-lyase)
- HIPK3 (homeodomain interacting protein kinase 3)
- HLA-DOB (major histocompatibility complex, class II, DO beta)
- ICA1 (islet cell autoantigen 1)
- IFT27 (intraflagellar transport 27)
- IGFBP5 (insulin like growth factor binding protein 5)
- IL15 (interleukin 15)
- ITM2C (integral membrane protein 2C)
- KCNE1 (potassium voltage-gated channel subfamily E regulatory subunit 1)
- KEL (Kell metallo-endopeptidase (Kell blood group))
- KLHDC8A (kelch domain containing 8A)
- LILRB3 (leukocyte immunoglobulin like receptor B3)
- LY9 (lymphocyte antigen 9)
- MAL (mal, T cell differentiation protein (MAL blood group))
- MAP4K2 (mitogen-activated protein kinase kinase kinase kinase 2)
- MEFV (MEFV innate immunity regulator, pyrin)
- MMP25 (matrix metallopeptidase 25)
- MYL4 (myosin light chain 4)
- N4BP2L1 (NEDD4 binding protein 2 like 1)
- NKX2-5 (NK2 homeobox 5)
- NOX1 (NADPH oxidase 1)
- OAS2 (2'-5'-oligoadenylate synthetase 2)
- OXCT2 (3-oxoacid CoA-transferase 2)
- PAPPA2 (pappalysin 2)
- PDE10A (phosphodiesterase 10A)
- PECAM1 (platelet and endothelial cell adhesion molecule 1)
- PHF1 (PHD finger protein 1)
- PLAT (plasminogen activator, tissue type)
- PRPH2 (peripherin 2)
- PTGDS (prostaglandin D2 synthase)
- PTPRCAP (protein tyrosine phosphatase receptor type C associated protein)
- RAB3IL1 (RAB3A interacting protein like 1)
- RCAN2 (regulator of calcineurin 2)
- RIN1 (Ras and Rab interactor 1)
- RPS6KA2 (ribosomal protein S6 kinase A2)
- RSPH14 (radial spoke head 14 homolog)
- RUNX1 (RUNX family transcription factor 1)
- SAYSD1 (SAYSVFN motif domain containing 1)
- SEMA3F (semaphorin 3F)
- SETBP1 (SET binding protein 1)
- SH3BP2 (SH3 domain binding protein 2)
- SLC2A5 (solute carrier family 2 member 5)
- SLC35E2A (solute carrier family 35 member E2A (pseudogene))
- SLC66A1 (solute carrier family 66 member 1)
- SLC6A16 (solute carrier family 6 member 16)
- SLC6A2 (solute carrier family 6 member 2)
- SPARC (secreted protein acidic and cysteine rich)
- SUGP1 (SURP and G-patch domain containing 1)
- SYN3 (synapsin III)
- SYNDIG1 (synapse differentiation inducing 1)
- TCEAL2 (transcription elongation factor A like 2)
- THY1 (Thy-1 cell surface antigen)
- TMEM212 (transmembrane protein 212)
- TNFRSF25 (TNF receptor superfamily member 25)
- VSIG4 (V-set and immunoglobulin domain containing 4)
- WHRN (whirlin)
- YOD1 (YOD1 deubiquitinase)
- ZMIZ2 (zinc finger MIZ-type containing 2)
- ZNF223 (zinc finger protein 223)
- ZNF440 (zinc finger protein 440)

Decreased expression (99):
CYP20A1, FAAP24, GATC, HOXC10, TWF2, SUZ12P1, LRP2, TRMT2B, KCNS1, GNG13, IRAK4, ZNF701, RALGPS2, RAB11B, OSGIN1, ELP6, ADGRG2, HMOX1, MAP3K1, ABHD18, SETD1A, NOL12, TMEM45A, SLC67A1-AS, NRSN2,
PCOTH, COX7A2L, PIM2, ZW10, ZNF675, KLF2, CRABP1, TAF4B, FKBP14, WDR7, DDX54, ARHGAP45, GADD45G, PRRG4, TEP1, GUSBP3, ERCC4, TENT5C, B3GNT3, XRCC2, PELI1, CDK20, MAP3K3, SPRYD7, TDRD1,
UBQLN4, LOC100287590, HOXB2, PYCR1, PTK6, POLR1HASP, APLP1, ZNF611, ZNF286A, AFAP1, WFDC2, MAN2C1, WDR76, DGAT1, SP1, SCN10A, ZNF652, GINS4, PLIN3, MVD, TRAIP, ABHD17B, CAPRIN2, SLC35C1, EIF2S3,
INO80D, TAOK1, IRF2BP1, TIMM10B, DNAJC22, KCNF1, PLEKHO2, KCNK12, ARID3B, OSTF1, TRIM16, PEX26, GTF2H3, CFAP69, SAMD9, PLPPR1, MAP3K8, OTUB2, LYRM9, UBXN6, NLRX1, CABYR, NXPE3, CTNNBL1

Gene list: Prestwick-864-4113
